Organism: Mus musculus
Source: Enrichr library Drug Perturbations from GEO
Set type: genes differentially expressed after treatment with a drug or compound
Resource: http://www.ncbi.nlm.nih.gov/geo/

Up-regulated or higher (276):
Acot7 Acta2 Actg1 Akr1b8 Anxa1 Anxa4 Aqp5 Arl6ip1 Arpc4 Atp1b1 Atp5f1e Atp5pb Atp6v0c Bex3 Birc5 Bsg C1qa C4b Ccl6 Ccl9 Cd14 Cd44 Cd68 Cdh1 Cdk1
Chchd2 Chchd2l2 Chi3l1 Chia1 Chil3 Chil4 Cks1b Cldn18 Cldn3 Clec4n Clec7a Clu Cox4i1 Cox5b Cox6b1 Cox7a2 Cox8a Coxfa4 Cstb Ctps1 Ctsa Ctsb Ctsc Ctsd Ctsh
Ctsk Ctss Ctsz Cxcl15 Cxcl17 Cyba Cystm1 D17H6S56E-5 Dbi Dmkn Eef1b2 Eef1g Egfl6 Egr1 Lbp Eif4a1 Eif4h Elovl1 Eno1b Epcam Ero1a Errfi1 Esd Fabp5 Fasn
Fau Fn1 Fth1 Ftl1 Ftl2-ps Gapdh Gclc Gja1 Gm10221 Gm10268 Gm10269 Gm10335 Gm10709 Gm12191 Gm12481 Gm12508 Gm16374 GM3601 Gm5526 Gm5805 Gm6402 Gm8225 Gpnmb Gpx1 Grn
Gsto1 Gstp1 H2-Ea H2-Eb1 H2ac23 H2az1 Hc Hexa Hint1 Hmgcs1 Hmgn2-ps1 Hp Hsd17b11 Hspe1 Ifi30 Ifitm2 Itgb2 Itih4 Kpna2 Krt18 Krt19 Krt7 Krt8 Lcn2 Ldha
Lgals1 Lgals3 Lilrb4a LOC100048552 LOC100503055 LOC100504949 LOC630855 Lpcat1 Lrg1 Ltf Ly6a Ly6c1 Lyz1 Magt1 Mapk13 Mdh2 Mgp Micos10 Mid1ip1 Mif Mki67 Mt2 Psap Muc1 Myl6
Naca Napsa Ndufa1 Ndufa13 Ndufa3 Neat1 Nme2 Npc2 Npm1 Oat Pbk Pcna Pdia3 Pdpn Pfn1 Pgk1 Plac9 Plp2 Polr2l Prdx1 Cap1 Psma2 Psma4 Ptgs1 Ptma
Ranbp1 Rbm3 Retnla Rnaset2a Rnh1 Rpl11 Rpl12 Rpl13 Rpl15 Rpl17-ps10 Rpl17-ps9 Rpl18 Rpl22l1 Rpl23a Rpl27 Rpl27a Rpl3 Rpl31-ps12 Rpl34 Rpl35 Rpl35a Rpl36al Rpl36a Rpl37a Rpl38 Rpl4
Rpl41 Rpl6 Rpl7a Rplp0 Rplp1 Rplp2 Rps10 Rps11 Rps12 Rps14 Rps15 Rps15a Rps16-ps2 Rps17 Rps18 Rps18-ps6 Rps2 Rps20 Rps24 Rps26 Rps27a Rps27l Rps28 Rps5 Rps6-ps4
Rps7 Rps8 Rpsa S100a1 S100a11 S100a4 S100a6 Saa3 Scd1 Scgb3a2 Sdc1 Selenoh Serpinb9 Serpine2 Sftpa1 Sftpb Sftpd Spp1 Skp1 Slpi Snrpe Acat2 Spint2 Sprr2a1 Sprr2a2
Stk25 Tax1bp3 Tceal9 Tgfbi Thbs1 Timp1 Tma7 Tmem14c Tmem176a Tmem176b Tmem243 Tmem37 Tnc Lcp1 Tuba1b Tubb5 Tyrobp Ubc Uba52 Upk3b Uqcr11 Vamp8 Wfdc2 Wfdc21 Zfp526

Down-regulated or lower (324):
Plagl1, Lims2, Rab12, Akap12, Aldh1a1, Wnk1, Col1a2, Aqp1, Rbms1, Arhgef12, Sptan1, Scn3b, Clic4, Plod2, Ccn2, Fkbp9, Tie1, Col3a1, Vim, Rtl8a, Slc25a37, Cdc42ep1, Paip2, Col6a2, Acer2,
Rnf11, Tspan9, E430024C06RIK, Nbl1, Klf4, Ier3, Bmp6, Pakap, Pdgfb, Rtn4, Ca4, Nid1, Fkbp1a, Shank3, Fmo2, Postn, Ctdsp1, Ypel3, Plpp3, Sox17, Sgk1, Morf4l1-ps1, Dstn, Cd47, Pltp,
Timp2, Tjp1, Tek, Map7d1, Calr, Myl12b, Tmcc2, Sema3c, Kdr, Cat, Igfbp7, Mbnl1, Cd36, Plpp1, Inmt, Sparcl1, Hp1bp3, Slc71a2, Loxl1, Col4a1, Niban2, Klf2, Ptprm, Nfe2l1, Abca8a,
Icam2, Pam, Hsd11b1, Pcolce, Atp2a2, Tmbim1, Clk1, Spns2, Gnai2, Irs1, Dpt, Fmo1, Scgb1a1, Efnb2, Iscu, Cnn3, Gng11, Igfbp4, Kit, Acta1, Septin4, Rela, Col4a2, Srsf5, Paqr7,
Sox18, Npnt, Ets1, Kitl, Grk5, Sptbn1, Cav1, Tsc22d1, Pmp22, Dynll1, Pnrc1, Pdgfra, Dpep1, S100a16, Gas6, Snx3, Ear12, Xdh, Antxr2, Nrep, Nisch, Nherf2, Sh3glb1, Bgn, F2r,
Gm4076, Hopx, Higd1c, Ablim1, Cxcl12, Reck, Acvrl1, Thbd, Erdr1x, Ubl3, Pcolce2, Cd74, Gpx3, Tmem100, Cav2, Ctla2a, Msn, Adamts10, Dcn, Ltbp4, Prdx6, Esam, Rhoj, Ctnna1, Alas2,
Ccni, Col1a1, Cd81, App, Nckap1, Rpl26, Tbx2, Cldn5, Gucy1b1, Macf1, Cst3, Vegfa, Prickle1, Tnni3, Cavin2, Fxyd1, Myl4, 3930401B19Rik, Itm2b, Eng, Spon1, Krt4, Klhl5, Gm6788, Sox13,
Prelp, Bnip3l, Serping1, Gstm2, Col6a3, Mprip, Cdo1, Smad6, Tcn2, Igfbp3, Zdhhc8, H2-L, Hspa5, Top1, Stmn2, Col4a3, Rhob, Ace, Dag1, Sftpc, Pecam1, Tppp3, Vegfd, Itpkb, Scn7a,
Map4k3, Hbb-b1, Myadm, Pgrmc1, Appl2, Dusp1, Cyp4b1, Clec14a, Dnajc8, Ehd4, Pcnp, Saraf, Pkd2, Ankrd44, Cbr2, Tgfb1i1, BC094435, Wbp2, Tmt1a, Eln, Eif4a2, Tns1, Ramp2, Tm4sf1, Tspan7,
Sox7, Ahr, Igfbp2, Podxl, Sparc, Adgre5, Cyth3, Mfap4, Ptprb, Tpt1, Mcam, Sash1, Actc1, Hsp90ab1, Cdh5, Lrp1, Dnajb9, Tprg1l, Spock2, Fbln5, Srgn, Gstm1, Atp1b3, Fam174b, B230219D22Rik,
Lrrc58, Ywhab, Slc43a3, Prrc2a, Rsrp1, Hpgd, Amotl2, BC028528, Rasip1, Vwf, Jup, Gucy1a1, Spop, Nrp1, Ogn, Gsn, Dipk2a, Hba-a1, Myzap, Cyp2f2, Atp5mj, Smim10l1, AU020206, Prx, Hspa8,
Aplnr, LOC100503721, Mxra8, Ndst1, Antxr1, Cyb5a, Igfbp5, Dennd5a, Epas1, Itga8, Slc25a3, Emp2, Fermt2, Ca3, Picalm, B2m, Myl7, Selenop, Gja4, Jun, Cemip2, Pon1, Limch1, Pcdhga10, Wasf2,
Dnaja1, Ldb2, Cd93, Sod3, H2-D1, Mfge8, Agrn, Wwtr1, Ptgis, Rab6a, Septin7, Rnf130, Tspan13, Col4a5, Ckm, Grem2, Plvap, Gimap4, Cfd, Marcks, Tmbim6, 1200015M12Rik, Shisa5, Egfl7

Gene list: Phosgene 6371 mouse GSE2565 sample 3617
Study: GSE2565
